# CPC014 MCF7 6H-BRD-A59145032-10.0

Organism: Homo sapiens
Source: Enrichr library LINCS L1000 Chem Pert
Set type: genes differentially expressed after treatment with a drug or compound
Resource: https://clue.io/

Up-regulated or higher (49):
- ADH5 (alcohol dehydrogenase 5 (class III), chi polypeptide)
- ALDOB (aldolase, fructose-bisphosphate B)
- AMT (aminomethyltransferase)
- AMZ2 (archaelysin family metallopeptidase 2)
- ANKRD12 (ankyrin repeat domain 12)
- ARFRP1 (ARF related protein 1)
- ARHGAP25 (Rho GTPase activating protein 25)
- B3GALT1 (beta-1,3-galactosyltransferase 1)
- C11ORF48
- C2CD5 (C2 calcium dependent domain containing 5)
- CASKIN2 (CASK interacting protein 2)
- CCL25 (C-C motif chemokine ligand 25)
- CD81 (CD81 molecule)
- CD84 (CD84 molecule)
- CDHR1 (cadherin related family member 1)
- CLN3 (CLN3 lysosomal/endosomal transmembrane protein, battenin)
- CMAS (cytidine monophosphate N-acetylneuraminic acid synthetase)
- DICER1 (dicer 1, ribonuclease III)
- EP300 (EP300 lysine acetyltransferase)
- EPOR (erythropoietin receptor)
- ERGIC3 (ERGIC and golgi 3)
- ERLIN1 (ER lipid raft associated 1)
- FAM149B1 (family with sequence similarity 149 member B1)
- FBXL12 (F-box and leucine rich repeat protein 12)
- GPC1 (glypican 1)
- GPR22 (G protein-coupled receptor 22)
- HLF (HLF transcription factor, PAR bZIP family member)
- HMBS (hydroxymethylbilane synthase)
- HNF4G (hepatocyte nuclear factor 4 gamma)
- HSP90B1 (heat shock protein 90 beta family member 1)
- KAT6A (lysine acetyltransferase 6A)
- KCND3 (potassium voltage-gated channel subfamily D member 3)
- KRT12 (keratin 12)
- LOC100170939
- LOXL1 (lysyl oxidase like 1)
- MACROH2A1 (macroH2A.1 histone)
- MAP2K4 (mitogen-activated protein kinase kinase 4)
- MBNL2 (muscleblind like splicing regulator 2)
- MELK (maternal embryonic leucine zipper kinase)
- METTL4 (methyltransferase 4, N6-adenosine)
- NOC2L (NOC2 like nucleolar associated transcriptional repressor)
- PKP3 (plakophilin 3)
- PTK2B (protein tyrosine kinase 2 beta)
- RITA1 (RBPJ interacting and tubulin associated 1)
- RPAP1 (RNA polymerase II associated protein 1)
- SH3BP5 (SH3 domain binding protein 5)
- STIMATE (STIM activating enhancer)
- SYNGR3 (synaptogyrin 3)
- ZNF586 (zinc finger protein 586)

Down-regulated or lower (26):
KAZALD1 SLC29A1 CLINT1 SRC MNAT1 ID4 HUNK TMCO1 ANO10 AOAH GABBR2 ALOX5AP HUS1 LILRA6 ADAMTS7 KLK13 ITPR1 INTS9 ATP2C1 IL1R1 ALG6 PLXDC1 CALU MPP3 GDPD5
ATP2A3
